# CRCGN011_HEPG2_24H:J11

Organism: Homo sapiens
Source: Harmonizome dataset Carcinogenome Chemical Perturbation Carcinogenicity Signatures
Set type: small molecule perturbation
Association: gene-small molecule perturbation associations by differential expression of gene following small molecule perturbation
Measurement: gene expression by L1000 assay

2,4,5-trimethylaniline 1.34 um perturbation at 24 h in HEPG2 (Carcinogenome)

Increased expression (34):
PPP1R13B, SHB, BACE2, DHX29, E2F2, PPARG, RPP38, PLSCR1, GPER1, FZD7, TLR4, NUDT9, BAMBI, JADE2, DYRK3, CGRRF1, ZBTB35, CRELD2, H2BC12, SSBP2, PLSCR3, HEBP1, COQ8A, DNMT3A, TEX10,
RNFT1-DT, EVL, PLA2G4A, SRC, CEBPZ, ANO10, SURF2, ITGAE, SPATA7

Decreased expression (26):
GNAS TM9SF3 LDHD CCNB1 ADI1 ABL1 CASP7 COG2 CHMP4B PPP2R3C CDC25B TLCD3A ACAA1 ITFG1 IFRD2 DHRS7 NSF VDAC1 OXA1L HEATR1 ZNF76 TRAP1 CTSK ATP6V0E2 EIF5
MXRA5
